Organism: Homo sapiens
Source: Enrichr library LINCS L1000 Chem Pert
Set type: genes differentially expressed after treatment with a drug or compound
Resource: https://clue.io/

Up-regulated or higher (14):
AQP1, CLN3, IGKC, KAZALD1, KLK3, LAMB4, NRSN2, NRTN, NTRK2, PLXNA1, SLC26A1, SSTR3, THRA, TMT1A

Down-regulated or lower (8):
ASMT, BAD, GATA3, GPLD1, MYL9, OXCT1, PSME2, SHTN1

Gene list: CPC001 VCAP 6H-resveratrol-10.0
